Organism: Homo sapiens
Source: CM4AI KOLF21J CRISPRi Gene Perturbation Atlas, Harmonizome

Up-regulated genes (232):
TRIM74, ATP2B3, LAMC2, ZFP92, CCL5, RRAGA, TNFRSF10A, MYH13, CNTN6, SLC44A4, METTL25, TMPPE, SPI1, RUNX3, GOLGA6L4, NKPD1, UBE2U, SPEM1, CEACAM20, JAML, RBP4, NANOGNB, C19orf18, FAM167A, BTNL8,
GARS1, OIT3, SERPINB2, LHX9, SLC25A41, NRN1L, THSD1, PGBDF, PAXIP1, OR1R1, MUC7, CNTFR, C22orf31, SERPINC1, HTR3B, TMPRSS11A, KLHDC1, ANKRD65, OSGIN1, OR56A4, MOSPD2, VAMP2, HS3ST6, MYZAP, S100B,
PRH2, KCNJ9, TMEM176B, ALX1, POSTN, VSIR, GDPD3, C11orf16, FOXI2, SEL1L2, MS4A3, AVP, SERPINA11, MYNN, IL2RA, UGT2B4, ATP13A5, FAM217A, FNBP4, AFM, FOXRED1, SLX1B, UQCC1, MTHFR, TCEA3,
SELPLG, ARHGAP29, CLIC3, LYVE1, KHDRBS1, B3GALT2, IL6R, STX11, BCAT1, PCMTD1, RORC, HYPK, IL21R, SOAT2, FKTN, CIMIP4, ELOVL5, TMEM52B, NPR3, ANO9, ZNF507, ROPN1B, SLC46A3, DIRAS3, SERPINB7,
SLC9A5, TAS2R46, IRX3, SOWAHC, OR13G1, SBSN, ELAVL4, ACKR1, CFHR1, IFT46, SHISA3, DNAH14, DGCR6, FNDC9, SAG, FAM151A, FIMP1, RPL3L, OAS3, HMCN2, IFNAR2, ISM2, SMKR1, PCDHGB3, ISLR2,
MS4A15, GOLGA8R, IGFL3, PECAM1, PPP1R14D, C8orf74, MEIKIN, MICAL1, KCNN4, PRR4, ASTN2, SGSM1, PTGFRN, ROPN1L, GNRHR, HSPA12A, HUS1B, ADAMTS8, DAPP1, KLRG1, TMEM196, CFI, TTC28, GAL3ST2, CHI3L2,
PKLR, TSSK4, CD68, FAM237B, KRT12, NRDC, APOH, CARNS1, NCCRP1, EOMES, MYOCOS, CYP1A1, MUC22, SRP54, GPR179, PGC, RPEL1, VTI1A, CLEC17A, EZHIP, PDCD1, DLK2, ICA1L, PLA2G4E, WNT4,
HEATR9, SEZ6L, VCAM1, CSTA, RANBP17, NAP1L3, SNAI2, CLEC2A, DZANK1, LHX2, TEKT1, IL26, CD3E, CD19, TYMP, MAL, EXOSC3, MRPL53, PLVAP, C1GALT1C1L, TMPRSS4, PRR14L, CD5, SLC22A10, FYB1,
LAMA4, LCT, AIFM3, DACT3, SLC5A7, OR52H1, PDE6C, GYPE, SIGLEC5, ZNF679, WNT9B, HTR6, CXCR6, IFITM10, ASB9, BCL2L13, CRX, POPDC2, PRRX1, LMOD2, PEX7, TAS1R1, MCU, LTB, APLN,
KLK9, WFDC6, CXCR2, SCP2D1, TRIM10, C2CD4B, PPEF2

Silenced gene: ZNF696
